Gene set: LJP005 SKBR3 3H-CGP-60474-0.37
Species: Homo sapiens
Database: Enrichr library LINCS L1000 Chem Pert
Set type: genes differentially expressed after treatment with a drug or compound
Resource: https://clue.io/

Up-regulated or higher (53):
TMBIM6, SERPINB4, LTBP3, PRAME, CLGN, EI24, STXBP2, CFB, MAGEA3, TNFSF10, INPP4B, SYT1, CPS1, OSBPL9, NEFL, SLC39A8, HAL, FOLR1, RELN, VIM, AKR1C3, FABP4, DPYD, IFITM1, NTS,
PRKCB, HSD17B4, LY75, FAM13A, PECR, TSPAN6, AKR1C2, FXYD2, CD36, PLAT, CFH, APOD, LAMC1, SLC39A4, PRKCZ, ANK3, DARS1, MAGEA6, LTA4H, LAPTM4B, AKR1C1, TNNC1, MICALL1, NRGN, ALCAM,
IDO1, IFITM3, FKBP1B

Down-regulated or lower (87):
ADM ADO ARMCX1 ASF1A ATP1B1 AURKA AUTS2 BAG5 BAMBI CANT1 CCN1 CCNF CCNG2 CD99 CDC25A CDC42EP4 CDCA4 CDKN1B CEBPB CELF2 CITED2 CLP1 COL15A1 CPE CXCL8
DDIT4 DNAJB1 EGR2 ETS2 FBXL14 FRZB GATA2 GATA6 HERPUD1 HES1 HILPDA HMGB2 HSPB8 ID2 ID3 IER3 IER5 IGFBP5 IL1R2 ISG20L2 JAG1 KPNA2 KRT19 MAD2L1BP MAFF
MAT2A MCL1 MYC NET1 NFIL3 NFKBIA NGDN NUP62 NXT1 PBX1 PER2 PHLDA1 PLK1 PLK2 POGK POLR1C PPP2R5E PRDM2 RAP2B RBM34 RPP38 RYBP SAP30 SLC19A2 SOX9
SPRY2 TBX3 TGIF1 TIPARP TLE1 TP53BP2 TRAF4 VEGFA WEE1 XBP1 YTHDF1 ZFP36L2
